Experiment: VAX2 KO MOUSE GSE19626 CREEDSID GENE 2370 DOWN
Species: Mus musculus (genes given as human orthologs)
Database: ChEA3 benchmark signatures
Content: genes that go down after a single transcription factor is knocked out, knocked down or overexpressed (GEO study)

Genes (313):
ACSL5, ZNRF4, PNLIPRP1, FAM169A, ASNS, HTATIP2, KCNB1, PCP2, HILPDA, EDAR, LRP2, KRTAP9-1, POP4, SPHK1, CDC45, SORCS3, FBLIM1, ADRB1, CNN1, MS4A7, EAF2, FMOD, MOBP, KRT6B, KRT4,
KCNIP2, DRD4, SLC5A8, NOTUM, MORC4, PLP1, RGS8, FBN1, IL1R1, POSTN, AHSP, IL20, GATA6, CADPS2, GBP2, PRDM9, GSTA2, RHOD, COL6A3, PON3, LPCAT3, ACOT7, MFAP5, OLIG1, CNGA1,
SLC34A2, EPPK1, PSAPL1, COL11A2, SLC39A8, CLCA3P, IGFBP1, UPB1, APOC1, CLDN5, ACSBG1, CD34, KCNE2, DUSP8, CDK5RAP1, RIN2, FHDC1, ASB4, DCN, HEBP1, HCK, GNAT1, PNPT1, PI16, PCSK2,
IRX1, KRT36, INSL5, CNMD, TLCD2, NRIP2, IRX2, SLC35F5, GMNN, MEDAG, KRT13, TMEM87A, HHEX, KRT15, FXYD3, ALX3, STK25, HSD17B2, OSR2, AQP4, MOGAT1, OSMR, CNIH3, SLC14A1, CNNM1,
SLC6A14, GSTA3, FSHB, DHRS7, COL1A1, MBOAT2, CLDN10, G0S2, FHIT, PKHD1, SERPINF1, PTPRR, TMCC3, CLDN3, UBE2T, MANBA, ACOT1, CPZ, BCL6, MUC1, PCDHB9, FNDC1, SERPINA6, PLOD1, DKK2,
GCKR, FBXO32, ABCA4, PNPLA3, EPCAM, MYO7A, THBS2, C3, ELF5, MEOX1, TMEM100, ALAS2, PARP4, UBE2L6, NETO1, OXNAD1, CHODL, THY1, FBXO28, DEGS2, KRT19, GUCA1A, CRYBG1, SNX30, AGER,
ALAS1, ST6GALNAC1, MID1IP1, LTF, MIA, PLET1, ACKR3, CAPN9, CEP250, GSTA1, COL5A2, H4C2, IGHG1, HAUS6, GPT, SLC43A3, RASL10A, AADAC, PTGS1, SST, NKX3-2, RNF128, AMBP, A2M, TSTD1,
SULT1E1, CHRNB3, TMEM63A, CNTN6, CHL1, P2RY14, KRT6A, VWF, PRMT6, AREG, SCARA3, CCDC80, LGALS9, REC8, PRSS8, PENK, EPYC, PKIG, ESRP1, OCLN, SLC41A2, CRACR2B, WDR62, HCAR2, WDR54,
KCTD14, STAP2, FOS, EFHD1, LRRC57, FAAH, CARTPT, ZSCAN26, RPS19, SLC38A5, RNF144B, PAQR7, KCNJ8, OPN1SW, HSD17B13, MGST2, MRGPRF, ASPRV1, RNF207, PARP9, EMP1, CYB5A, PDE6C, COL3A1, SOX11,
ELOVL3, COL1A2, EGR1, NUP210, PSCA, CDC50B, DGAT2, COL5A1, CHST1, PDLIM3, XIST, ACACA, RPL31, KRT8, ABCG5, MATN4, SLC24A1, ACOX2, SLC4A1, RASSF9, ISG20, TSPAN8, SLC25A37, CTSE, POPDC2,
TNFSF12, CTSK, FGG, OPN1MW, MGMT, CABP5, ENPEP, KERA, JUNB, PLIN2, TAT, VWA1, SCRG1, CDH8, SEPHS1, CHST15, LUM, CHDH, ZIC3, STAT4, GNG13, AGTR2, TNMD, CPLX4, NFE2L2,
ADIG, SFTPD, MAG, WNT1, XYLB, SLC44A3, DPT, CDR2, SCIN, ELOVL1, ELOVL5, UGT1A10, GDA, KCNK1, IQGAP2, MANSC1, IRX4, COL14A1, CRISP1, HIGD1B, CLDN4, CLEC3B, CNTN4, DNM3, TNFRSF11B,
NAPSA, RCOR3, IRX3, CLEC5A, PHLDA1, SPON1, PLAT, PPARG, ASAH2, EHF, HOMER2, EGF, KCNN4
